# AF-76-FL46_0.01uM

Organism: Homo sapiens
Source: Harmonizome dataset NIBR DRUG-seq U2OS MoA Box Gene Expression Profiles
Set type: drug perturbation
Association: gene-drug perturbation associations by differential expression of gene following drug perturbation
Measurement: gene expression by RNA-seq

Dose=0.01uM, Gabexate, NF-kappaB (NFKB) Activation Inhibitors;MATE1 Inhibitors;Tryptase Inhibitors;AP-1 Inhibitors targeting TPSAB1, SLC47A1, JUN (Novartis, 3447)

Increased expression (12):
- NDUFA11 (NADH:ubiquinone oxidoreductase subunit A11)
- THOC6 (THO complex subunit 6)
- FAU (FAU ubiquitin like and ribosomal protein S30 fusion)
- LGALS1 (galectin 1)
- RPS29 (ribosomal protein S29)
- MRPL52 (mitochondrial ribosomal protein L52)
- TNRC18 (trinucleotide repeat containing 18)
- RPL18 (ribosomal protein L18)
- RPS16 (ribosomal protein S16)
- RPL18A (ribosomal protein L18a)
- PLEKHH1 (pleckstrin homology, MyTH4 and FERM domain containing H1)
- MRPL40 (mitochondrial ribosomal protein L40)

Decreased expression (117):
- TUSC2 (tumor suppressor 2, mitochondrial calcium regulator)
- DUSP3 (dual specificity phosphatase 3)
- NSFL1C (NSFL1 cofactor)
- ZNF580 (zinc finger protein 580)
- SRSF1 (serine and arginine rich splicing factor 1)
- DHRS2 (dehydrogenase/reductase 2)
- CHERP (calcium homeostasis endoplasmic reticulum protein)
- PDZD11 (PDZ domain containing 11)
- DPH3 (diphthamide biosynthesis 3)
- ANXA5 (annexin A5)
- SOAT2 (sterol O-acyltransferase 2)
- AHCYL1 (adenosylhomocysteinase like 1)
- PTPN18 (protein tyrosine phosphatase non-receptor type 18)
- AMIGO2 (adhesion molecule with Ig like domain 2)
- SRSF2 (serine and arginine rich splicing factor 2)
- POLR3H (RNA polymerase III subunit H)
- NXF1 (nuclear RNA export factor 1)
- PPIH (peptidylprolyl isomerase H)
- GRN (granulin precursor)
- GABARAP (GABA type A receptor-associated protein)
- TLN1 (talin 1)
- MLLT10 (MLLT10 histone lysine methyltransferase DOT1L cofactor)
- STRN4 (striatin 4)
- CDCA2 (cell division cycle associated 2)
- HRNR (hornerin)
- ACTG1 (actin gamma 1)
- PFKM (phosphofructokinase, muscle)
- KTN1 (kinectin 1)
- SLPI (secretory leukocyte peptidase inhibitor)
- WBP11 (WW domain binding protein 11)
- SERINC3 (serine incorporator 3)
- DUSP7 (dual specificity phosphatase 7)
- ENTPD4 (ectonucleoside triphosphate diphosphohydrolase 4)
- THY1 (Thy-1 cell surface antigen)
- SLC1A5 (solute carrier family 1 member 5)
- RBMX (RNA binding motif protein X-linked)
- COX20 (cytochrome c oxidase assembly factor COX20)
- TMEM120A (transmembrane protein 120A)
- RAB40C (RAB40C, member RAS oncogene family)
- DGCR2 (DiGeorge syndrome critical region gene 2)
- VOPP1 (VOPP1 WW domain binding protein)
- PPP1CA (protein phosphatase 1 catalytic subunit alpha)
- PIEZO1 (piezo type mechanosensitive ion channel component 1 (Er blood group))
- CSTB (cystatin B)
- MRC2 (mannose receptor C-type 2)
- SMUG1 (single-strand-selective monofunctional uracil-DNA glycosylase 1)
- DPYSL3 (dihydropyrimidinase like 3)
- MELK (maternal embryonic leucine zipper kinase)
- DGCR8 (DGCR8 microprocessor complex subunit)
- MARCKSL1 (MARCKS like 1)
- ID1 (inhibitor of DNA binding 1)
- PLPBP (pyridoxal phosphate binding protein)
- RBM12 (RNA binding motif protein 12)
- POP5 (POP5 ribonuclease P/MRP subunit)
- UBQLN1 (ubiquilin 1)
- TK1 (thymidine kinase 1)
- ATL3 (atlastin GTPase 3)
- ARPIN-AP3S2 (ARPIN-AP3S2 readthrough)
- COL6A2 (collagen type VI alpha 2 chain)
- TP53I13 (tumor protein p53 inducible protein 13)
- GPR137 (G protein-coupled receptor 137)
- ATAD3A (ATPase family AAA domain containing 3A)
- ANXA10 (annexin A10)
- ZFYVE19 (zinc finger FYVE-type containing 19)
- WTAP (WT1 associated protein)
- PTPRN (protein tyrosine phosphatase receptor type N)
- FAM120AOS (family with sequence similarity 120 member A opposite strand)
- ENSA (endosulfine alpha)
- TSC1 (TSC complex subunit 1)
- HDAC5 (histone deacetylase 5)
- DFFA (DNA fragmentation factor subunit alpha)
- TRAPPC1 (trafficking protein particle complex subunit 1)
- BOD1 (biorientation of chromosomes in cell division 1)
- HNRNPDL (heterogeneous nuclear ribonucleoprotein D like)
- USP1 (ubiquitin specific peptidase 1)
- USP14 (ubiquitin specific peptidase 14)
- JPH3 (junctophilin 3)
- TMED4 (transmembrane p24 trafficking protein 4)
- LTAP1 (lipid transport auxiliary protein 1)
- PPP6C (protein phosphatase 6 catalytic subunit)
- DYRK4 (dual specificity tyrosine phosphorylation regulated kinase 4)
- ATP13A2 (ATPase cation transporting 13A2)
- MRPS35 (mitochondrial ribosomal protein S35)
- DKK3 (dickkopf Wnt signaling pathway inhibitor 3)
- NDEL1 (nudE neurodevelopment protein 1 like 1)
- UNKL (unk like zinc finger)
- MTCH1 (mitochondrial carrier 1)
- SETD5 (SET domain containing 5)
- PSME4 (proteasome activator subunit 4)
- PHACTR4 (phosphatase and actin regulator 4)
- POTEF (POTE ankyrin domain family member F)
- TUBB (tubulin beta class I)
- POP7 (POP7 ribonuclease P/MRP subunit)
- NR2F2 (nuclear receptor subfamily 2 group F member 2)
- EGFL7 (EGF like domain multiple 7)
- NCLN (nicalin)
- SRP54 (signal recognition particle 54)
- MED24 (mediator complex subunit 24)
- AGFG1 (ArfGAP with FG repeats 1)
- DAZAP2 (DAZ associated protein 2)
- CCNY (cyclin Y)
- EMC7 (ER membrane protein complex subunit 7)
- FKBP4 (FKBP prolyl isomerase 4)
- ERGIC1 (endoplasmic reticulum-golgi intermediate compartment 1)
- COG4 (component of oligomeric golgi complex 4)
- CMC1 (C-X9-C motif containing 1)
- PKM (pyruvate kinase M1/2)
- B4GALNT4 (beta-1,4-N-acetyl-galactosaminyltransferase 4)
- SERINC2 (serine incorporator 2)
- GMPPB (GDP-mannose pyrophosphorylase B)
- NFKBIA (NFKB inhibitor alpha)
- SELENOS (selenoprotein S)
- EHMT2 (euchromatic histone lysine methyltransferase 2)
- RBM4 (RNA binding motif protein 4)
- ADO (2-aminoethanethiol dioxygenase)
- IREB2 (iron responsive element binding protein 2)
- UBE2T (ubiquitin conjugating enzyme E2 T)

Link: https://pubchem.ncbi.nlm.nih.gov/compound/3447
